Organism: Homo sapiens
Source: Harmonizome dataset Tahoe Therapeutics Tahoe 100M Perturbation Atlas
Set type: drug perturbation
Association: gene-drug perturbation associations by differential expression of gene following drug perturbation
Measurement: gene expression by RNA-seq

Increased expression (100):
- SEMA3D (semaphorin 3D)
- JMJD1C (jumonji domain containing 1C)
- RTN4 (reticulon 4)
- MEF2A (myocyte enhancer factor 2A)
- KDM6A (lysine demethylase 6A)
- MAP1B (microtubule associated protein 1B)
- GBE1 (1,4-alpha-glucan branching enzyme 1)
- ERO1A (endoplasmic reticulum oxidoreductase 1 alpha)
- KMT2C (lysine methyltransferase 2C)
- NUP58 (nucleoporin 58)
- KDM3A (lysine demethylase 3A)
- CARMIL1 (capping protein regulator and myosin 1 linker 1)
- TRIO (trio Rho guanine nucleotide exchange factor)
- RPS6 (ribosomal protein S6)
- VMP1 (vacuole membrane protein 1)
- SRPK2 (SRSF protein kinase 2)
- TXNRD1 (thioredoxin reductase 1)
- NUCKS1 (nuclear casein kinase and cyclin dependent kinase substrate 1)
- APP (amyloid beta precursor protein)
- ZFAND3 (zinc finger AN1-type containing 3)
- ELF2 (E74 like ETS transcription factor 2)
- NPAS3 (neuronal PAS domain protein 3)
- TOP2B (DNA topoisomerase II beta)
- NCOR1 (nuclear receptor corepressor 1)
- DYRK1A (dual specificity tyrosine phosphorylation regulated kinase 1A)
- OGA (O-GlcNAcase)
- QKI (QKI, KH domain containing RNA binding)
- ADAM9 (ADAM metallopeptidase domain 9)
- PGK1 (phosphoglycerate kinase 1)
- PAN3 (poly(A) specific ribonuclease subunit PAN3)
- UBA6 (ubiquitin like modifier activating enzyme 6)
- MACO1 (macoilin 1)
- PTK2 (protein tyrosine kinase 2)
- CASC3 (CASC3 exon junction complex subunit)
- PTMA (prothymosin alpha)
- KDM1A (lysine demethylase 1A)
- IPO7 (importin 7)
- USP24 (ubiquitin specific peptidase 24)
- ZNF292 (zinc finger protein 292)
- FAM162A (family with sequence similarity 162 member A)
- FNBP1L (formin binding protein 1 like)
- SYNCRIP (synaptotagmin binding cytoplasmic RNA interacting protein)
- SPTBN1 (spectrin beta, non-erythrocytic 1)
- PCBP2 (poly(rC) binding protein 2)
- PGAP1 (post-GPI attachment to proteins inositol deacylase 1)
- TENM3 (teneurin transmembrane protein 3)
- PRRC2C (proline rich coiled-coil 2C)
- KTN1 (kinectin 1)
- HNRNPM (heterogeneous nuclear ribonucleoprotein M)
- B4GALT5 (beta-1,4-galactosyltransferase 5)
- ANXA2 (annexin A2)
- RBPJ (recombination signal binding protein for immunoglobulin kappa J region)
- XPO1 (exportin 1)
- CTDP1 (CTD phosphatase 1)
- LRRC1 (leucine rich repeat containing 1)
- PCNX1 (pecanex 1)
- PPP2R5E (protein phosphatase 2 regulatory subunit B'epsilon)
- MRTFA (myocardin related transcription factor A)
- ECPAS (Ecm29 proteasome adaptor and scaffold)
- CKAP5 (cytoskeleton associated protein 5)
- HSPA8 (heat shock protein family A (Hsp70) member 8)
- SETD5 (SET domain containing 5)
- USP3 (ubiquitin specific peptidase 3)
- SREK1 (splicing regulatory glutamic acid and lysine rich protein 1)
- DNAJC1 (DnaJ heat shock protein family (Hsp40) member C1)
- AKT3 (AKT serine/threonine kinase 3)
- PHLPP1 (PH domain and leucine rich repeat protein phosphatase 1)
- EZR (ezrin)
- OLA1 (Obg like ATPase 1)
- KIF13A (kinesin family member 13A)
- NBAS (NBAS subunit of NRZ tethering complex)
- MAP4K5 (mitogen-activated protein kinase kinase kinase kinase 5)
- YWHAZ (tyrosine 3-monooxygenase/tryptophan 5-monooxygenase activation protein zeta)
- CSDE1 (cold shock domain containing E1)
- HNRNPR (heterogeneous nuclear ribonucleoprotein R)
- RAD23B (RAD23 nucleotide excision repair protein B)
- ROCK1 (Rho associated coiled-coil containing protein kinase 1)
- TAF1D (TATA-box binding protein associated factor, RNA polymerase I subunit D)
- LPGAT1 (lysophosphatidylglycerol acyltransferase 1)
- CARD18 (caspase recruitment domain family member 18)
- SSBP2 (single stranded DNA binding protein 2)
- EPS8 (EGFR pathway substrate 8, signaling adaptor)
- RHEB (Ras homolog, mTORC1 binding)
- MYL12B (myosin light chain 12B)
- VAPA (VAMP associated protein A)
- RAD21 (RAD21 cohesin complex component)
- SPAG9 (sperm associated antigen 9)
- ZMYM2 (zinc finger MYM-type containing 2)
- CRY1 (cryptochrome circadian regulator 1)
- CDC73 (cell division cycle 73)
- MXI1 (MAX interactor 1, dimerization protein)
- WASF2 (WASP family member 2)
- RPL3 (ribosomal protein L3)
- MEMO1 (mediator of cell motility 1)
- TCEA1 (transcription elongation factor A1)
- PTBP2 (polypyrimidine tract binding protein 2)
- NR2F1 (nuclear receptor subfamily 2 group F member 1)
- PTPN12 (protein tyrosine phosphatase non-receptor type 12)
- PPFIBP1 (PPFIB scaffold protein 1)
- ITGB1 (integrin subunit beta 1)

Decreased expression (100):
- SLIT2 (slit guidance ligand 2)
- NEBL (nebulette)
- ERBB4 (erb-b2 receptor tyrosine kinase 4)
- CTNNA2 (catenin alpha 2)
- CTNNA3 (catenin alpha 3)
- IMMP2L (inner mitochondrial membrane peptidase subunit 2)
- SCD (stearoyl-CoA desaturase)
- VCL (vinculin)
- CADM2 (cell adhesion molecule 2)
- APBB2 (amyloid beta precursor protein binding family B member 2)
- RAD51B (RAD51 paralog B)
- NFIA (nuclear factor I A)
- RERE (arginine-glutamic acid dipeptide repeats)
- OSBPL10 (oxysterol binding protein like 10)
- ADGRG6 (adhesion G protein-coupled receptor G6)
- HSP90B1 (heat shock protein 90 beta family member 1)
- ATP9A (ATPase phospholipid transporting 9A)
- SMYD3 (SET and MYND domain containing 3)
- GAPDH (glyceraldehyde-3-phosphate dehydrogenase)
- EIF4G3 (eukaryotic translation initiation factor 4 gamma 3)
- DENND1A (DENN domain containing 1A)
- ACTG1 (actin gamma 1)
- PRICKLE1 (prickle planar cell polarity protein 1)
- CRK (CRK proto-oncogene, adaptor protein)
- ANKRD17 (ankyrin repeat domain 17)
- AGAP1 (ArfGAP with GTPase domain, ankyrin repeat and PH domain 1)
- TEAD1 (TEA domain transcription factor 1)
- RCC1 (regulator of chromosome condensation 1)
- KIAA1958 (KIAA1958)
- CAPZB (capping actin protein of muscle Z-line subunit beta)
- TOM1L2 (target of myb1 like 2 membrane trafficking protein)
- CELF2 (CUGBP Elav-like family member 2)
- ZFHX4 (zinc finger homeobox 4)
- ATP11A (ATPase phospholipid transporting 11A)
- NR4A3 (nuclear receptor subfamily 4 group A member 3)
- WLS (Wnt ligand secretion mediator)
- RNASE12 (ribonuclease A family member 12 (inactive))
- KCNH5 (potassium voltage-gated channel subfamily H member 5)
- CCDC138 (coiled-coil domain containing 138)
- PYGL (glycogen phosphorylase L)
- MSH4 (mutS homolog 4)
- MTHFD1L (methylenetetrahydrofolate dehydrogenase (NADP+ dependent) 1 like)
- AEBP2 (AE binding protein 2)
- CDK13 (cyclin dependent kinase 13)
- NUP98 (nucleoporin 98 and 96 precursor)
- PLEKHB2 (pleckstrin homology domain containing B2)
- ANKS1B (ankyrin repeat and sterile alpha motif domain containing 1B)
- METTL2B (methyltransferase 2B, tRNA N3-cytidine)
- CSTF3 (cleavage stimulation factor subunit 3)
- TRMT11 (tRNA methyltransferase 11)
- ITSN1 (intersectin 1)
- PCNX4 (pecanex 4)
- HDAC4 (histone deacetylase 4)
- ZMYM4 (zinc finger MYM-type containing 4)
- ALMS1 (ALMS1 centrosome and basal body associated protein)
- GSE1 (Gse1 coiled-coil protein)
- LARS1 (leucyl-tRNA synthetase 1)
- LOC112694756 (uncharaterized LOC112694756)
- HSPA9 (heat shock protein family A (Hsp70) member 9)
- RAP1B (RAP1B, member of RAS oncogene family)
- IARS1 (isoleucyl-tRNA synthetase 1)
- INTS6 (integrator complex subunit 6)
- HNRNPA2B1 (heterogeneous nuclear ribonucleoprotein A2/B1)
- PHF3 (PHD finger protein 3)
- RPAP2 (RNA polymerase II associated protein 2)
- SPDYA (speedy/RINGO cell cycle regulator family member A)
- LRRC8D (leucine rich repeat containing 8 VRAC subunit D)
- PHACTR4 (phosphatase and actin regulator 4)
- PITPNC1 (phosphatidylinositol transfer protein cytoplasmic 1)
- CDH18 (cadherin 18)
- TMEM14B (transmembrane protein 14B)
- MAML3 (mastermind like transcriptional coactivator 3)
- RPL38 (ribosomal protein L38)
- SAXO6 (stabilizer of axonemal microtubules 6)
- NARS2 (asparaginyl-tRNA synthetase 2, mitochondrial)
- TAS2R14 (taste 2 receptor member 14)
- SHROOM3 (shroom family member 3)
- SMARCC1 (SWI/SNF related BAF chromatin remodeling complex subunit C1)
- SIK3 (SIK family kinase 3)
- RFC3 (replication factor C subunit 3)
- PDE4D (phosphodiesterase 4D)
- E2F3 (E2F transcription factor 3)
- GLG1 (golgi glycoprotein 1)
- GIGYF2 (GRB10 interacting GYF protein 2)
- EHBP1 (EH domain binding protein 1)
- BPTF (bromodomain PHD finger transcription factor)
- SOX4 (SRY-box transcription factor 4)
- APTX (aprataxin)
- SLC6A6 (solute carrier family 6 member 6)
- HECTD1 (HECT domain E3 ubiquitin protein ligase 1)
- NXN (nucleoredoxin)
- MYO1E (myosin IE)
- SHPRH (SNF2 histone linker PHD RING helicase)
- KAT6B (lysine acetyltransferase 6B)
- UBE3D (ubiquitin protein ligase E3D)
- DNAJA1 (DnaJ heat shock protein family (Hsp40) member A1)
- CUX1 (cut like homeobox 1)
- LIMS1 (LIM zinc finger domain containing 1)
- NDUFA10 (NADH:ubiquinone oxidoreductase subunit A10)
- GON4L (gon-4 like)

Gene set: Pitavastatin (Calcium)_C-33 A
Pitavastatin (Calcium) perturbation in C-33 A cell line (Tahoe Therapeutics)
